# acebutolol-6631

Organism: Homo sapiens
Source: Harmonizome dataset CMAP Signatures of Differentially Expressed Genes for Small Molecules
Set type: small molecule perturbation
Association: gene-small molecule associations by differential expression of gene following small molecule perturbation
Measurement: gene expression by microarray

Increased expression (97):
- ABCG4 (ATP binding cassette subfamily G member 4)
- AFF1 (ALF transcription elongation factor 1)
- AKAP5 (A-kinase anchoring protein 5)
- ANGPT4 (angiopoietin 4)
- ASAP3 (ArfGAP with SH3 domain, ankyrin repeat and PH domain 3)
- BAAT (bile acid-CoA:amino acid N-acyltransferase)
- BCL6 (BCL6 transcription repressor)
- BMP7 (bone morphogenetic protein 7)
- BTG2 (BTG anti-proliferation factor 2)
- CADM4 (cell adhesion molecule 4)
- CD3E (CD3 epsilon subunit of T-cell receptor complex)
- CDC25C (cell division cycle 25C)
- CDH6 (cadherin 6)
- CDK10 (cyclin dependent kinase 10)
- CEACAM3 (CEA cell adhesion molecule 3)
- CMAHP (cytidine monophospho-N-acetylneuraminic acid hydroxylase, pseudogene)
- CYB561 (cytochrome b561)
- DHODH (dihydroorotate dehydrogenase (quinone))
- DUSP1 (dual specificity phosphatase 1)
- EFNA3 (ephrin A3)
- ELN (elastin)
- ERAP2 (endoplasmic reticulum aminopeptidase 2)
- ERG28 (ergosterol biosynthesis 28 homolog)
- EXPH5 (exophilin 5)
- FAM234B (family with sequence similarity 234 member B)
- FGFR1 (fibroblast growth factor receptor 1)
- FLT1 (fms related receptor tyrosine kinase 1)
- FOXN3 (forkhead box N3)
- FXYD1 (FXYD domain containing ion transport regulator 1)
- FXYD2 (FXYD domain containing ion transport regulator 2)
- FZD9 (frizzled class receptor 9)
- GAS7 (growth arrest specific 7)
- GIMAP5 (GTPase, IMAP family member 5)
- HAND1 (heart and neural crest derivatives expressed 1)
- HIPK3 (homeodomain interacting protein kinase 3)
- HLA-DPA1 (major histocompatibility complex, class II, DP alpha 1)
- HNF4A (hepatocyte nuclear factor 4 alpha)
- HOXA1 (homeobox A1)
- ICAM1 (intercellular adhesion molecule 1)
- ICAM5 (intercellular adhesion molecule 5)
- IL17RB (interleukin 17 receptor B)
- IL6 (interleukin 6)
- ING4 (inhibitor of growth family member 4)
- ITGA9 (integrin subunit alpha 9)
- ITPKA (inositol-trisphosphate 3-kinase A)
- JAK3 (Janus kinase 3)
- KANK1 (KN motif and ankyrin repeat domains 1)
- KANSL1L (KAT8 regulatory NSL complex subunit 1 like)
- KCNJ5 (potassium inwardly rectifying channel subfamily J member 5)
- KCTD17 (potassium channel tetramerization domain containing 17)
- LIG3 (DNA ligase 3)
- LLGL1 (LLGL scribble cell polarity complex component 1)
- LOC390998
- LRCH4 (leucine rich repeats and calponin homology domain containing 4)
- LRRN3 (leucine rich repeat neuronal 3)
- MBNL2 (muscleblind like splicing regulator 2)
- MINDY1 (MINDY lysine 48 deubiquitinase 1)
- MMP16 (matrix metallopeptidase 16)
- MUC8 (mucin 8)
- NCF4 (neutrophil cytosolic factor 4)
- NPRL2 (NPR2 like, GATOR1 complex subunit)
- OR1D2 (olfactory receptor family 1 subfamily D member 2)
- PDCD6 (programmed cell death 6)
- PI3 (peptidase inhibitor 3)
- PI4K2A (phosphatidylinositol 4-kinase type 2 alpha)
- PIDD1 (p53-induced death domain protein 1)
- PLA2G10 (phospholipase A2 group X)
- PODXL2 (podocalyxin like 2)
- PPIL2 (peptidylprolyl isomerase like 2)
- PQBP1 (polyglutamine binding protein 1)
- PTP4A3 (protein tyrosine phosphatase 4A3)
- RGS6 (regulator of G protein signaling 6)
- SCN2A (sodium voltage-gated channel alpha subunit 2)
- SGCD (sarcoglycan delta)
- SMC1A (structural maintenance of chromosomes 1A)
- SOS2 (SOS Ras/Rho guanine nucleotide exchange factor 2)
- SPATA6 (spermatogenesis associated 6)
- SPRED2 (sprouty related EVH1 domain containing 2)
- SPSB3 (splA/ryanodine receptor domain and SOCS box containing 3)
- STRA6 (signaling receptor and transporter of retinol STRA6)
- SUPT20H (SPT20 homolog, SAGA complex component)
- TBKBP1 (TBK1 binding protein 1)
- TET3 (tet methylcytosine dioxygenase 3)
- TLK1 (tousled like kinase 1)
- TLN2 (talin 2)
- TLR1 (toll like receptor 1)
- TLR2 (toll like receptor 2)
- TMEM231 (transmembrane protein 231)
- TRA (T cell receptor alpha locus)
- TRPV4 (transient receptor potential cation channel subfamily V member 4)
- TSC22D4 (TSC22 domain family member 4)
- TSPAN32 (tetraspanin 32)
- TUBB7P (tubulin beta 7 pseudogene)
- WWOX (WW domain containing oxidoreductase)
- ZNF24 (zinc finger protein 24)
- ZNF573 (zinc finger protein 573)
- ZNF609 (zinc finger protein 609)

Decreased expression (95):
- ALPK1 (alpha kinase 1)
- ARMCX4 (armadillo repeat containing X-linked 4)
- B3GALT4 (beta-1,3-galactosyltransferase 4)
- BACH2 (BACH transcriptional regulator 2)
- BTBD8 (BTB domain containing 8)
- C9orf40 (chromosome 9 open reading frame 40)
- CD79B (CD79b molecule)
- CDADC1 (cytidine and dCMP deaminase domain containing 1)
- CDON (cell adhesion associated, oncogene regulated)
- CFHR2 (complement factor H related 2)
- CIDEC (cell death inducing DFFA like effector c)
- CLBA1 (clathrin binding box of aftiphilin containing 1)
- CRYBB2P1 (crystallin beta B2 pseudogene 1)
- CST1 (cystatin SN)
- CYP2J2 (cytochrome P450 family 2 subfamily J member 2)
- DDN (dendrin)
- DEF6 (DEF6 guanine nucleotide exchange factor)
- DMTN (dematin actin binding protein)
- DNAH17 (dynein axonemal heavy chain 17)
- EN1 (engrailed homeobox 1)
- EPHA4 (EPH receptor A4)
- EXOC6B (exocyst complex component 6B)
- FBXO40 (F-box protein 40)
- FBXW7 (F-box and WD repeat domain containing 7)
- FGF23 (fibroblast growth factor 23)
- FKBP10 (FKBP prolyl isomerase 10)
- GALK1 (galactokinase 1)
- GLS2 (glutaminase 2)
- GMIP (GEM interacting protein)
- GPR137B (G protein-coupled receptor 137B)
- GRAMD1C (GRAM domain containing 1C)
- HLA-DMA (major histocompatibility complex, class II, DM alpha)
- HOXC13 (homeobox C13)
- HSD17B8 (hydroxysteroid 17-beta dehydrogenase 8)
- IL12B (interleukin 12B)
- INO80D (INO80 complex subunit D)
- IPPK (inositol-pentakisphosphate 2-kinase)
- IRF2 (interferon regulatory factor 2)
- KCNS3 (potassium voltage-gated channel modifier subfamily S member 3)
- KLHL36 (kelch like family member 36)
- KLHL4 (kelch like family member 4)
- KRT20 (keratin 20)
- LIMS2 (LIM zinc finger domain containing 2)
- LPAR4 (lysophosphatidic acid receptor 4)
- MAGEH1 (MAGE family member H1)
- MGAT4A (alpha-1,3-mannosyl-glycoprotein 4-beta-N-acetylglucosaminyltransferase A)
- MLYCD (malonyl-CoA decarboxylase)
- MMP9 (matrix metallopeptidase 9)
- MNDA (myeloid cell nuclear differentiation antigen)
- MRPL52 (mitochondrial ribosomal protein L52)
- MTG1 (mitochondrial ribosome associated GTPase 1)
- MYO1F (myosin IF)
- NACA2 (nascent polypeptide associated complex subunit alpha 2)
- NEAT1 (nuclear paraspeckle assembly transcript 1)
- NKX3-2 (NK3 homeobox 2)
- NOL12 (nucleolar protein 12)
- NPFFR1 (neuropeptide FF receptor 1)
- NPM3 (nucleophosmin/nucleoplasmin 3)
- NT5M (5',3'-nucleotidase, mitochondrial)
- NUS1P3 (NUS1 pseudogene 3)
- OLFML2B (olfactomedin like 2B)
- OVGP1 (oviductal glycoprotein 1)
- P2RY6 (pyrimidinergic receptor P2Y6)
- PDE6B (phosphodiesterase 6B)
- PDE8B (phosphodiesterase 8B)
- PID1 (phosphotyrosine interaction domain containing 1)
- PWAR5 (Prader Willi/Angelman region RNA 5)
- RAB33B (RAB33B, member RAS oncogene family)
- RASSF1 (Ras association domain family member 1)
- SCG5 (secretogranin V)
- SEC61A2 (SEC61 translocon subunit alpha 2)
- SELENOP (selenoprotein P)
- SLC25A28 (solute carrier family 25 member 28)
- SNHG20 (small nucleolar RNA host gene 20)
- SPATA1 (spermatogenesis associated 1)
- SPINK2 (serine peptidase inhibitor Kazal type 2)
- SRD5A3 (steroid 5 alpha-reductase 3)
- STAG3L4 (STAG3 cohesin complex component like 4 (pseudogene))
- STON1 (stonin 1)
- TAOK1 (TAO kinase 1)
- TMEM121 (transmembrane protein 121)
- TMEM212 (transmembrane protein 212)
- TMSB15A (thymosin beta 15A)
- TNKS2 (tankyrase 2)
- TRMT9B (tRNA methyltransferase 9B (putative))
- TRPC5 (transient receptor potential cation channel subfamily C member 5)
- TTN (titin)
- TUBA4B (tubulin alpha 4b)
- USP27X (ubiquitin specific peptidase 27 X-linked)
- VASH1 (vasohibin 1)
- ZFP30 (ZFP30 zinc finger protein)
- ZFP69B (ZFP69 zinc finger protein B)
- ZNF268 (zinc finger protein 268)
- ZNF446 (zinc finger protein 446)
- ZNF862 (zinc finger protein 862)
